Silenced gene: REX1BD
Species: Homo sapiens
Database: CM4AI KOLF21J CRISPRi Gene Perturbation Atlas, Harmonizome

Up-regulated genes (232):
ABHD15, ACKR2, AGXT2, AKR1B15, ALDOB, AMPD3, ANKRD2, AP1B1, AP3M2, APOC2, ARMS2, ARRDC5, ASB14, ATOH8, AXL, B3GNT9, BCO1, C10orf67, C11orf16, C1GALT1C1, C1orf232, C3orf18, C3orf80, C5AR2, C9orf78,
CATSPERT, CCDC51, CCDC87, CCDC9B, CCL15, CCL25, CCN3, CCN6, CD1D, CD200R1L, CD226, CD27, CD300A, CD34, CD8A, CD99L2, CDAN1, CDKN2B, CEL, CERKL, CFAP65, CFAP99, CGB3, CLCF1, CLEC1A,
CNFN, CRHR1, CRMP1, CRTAM, CRYGC, CTF1, CX3CL1, DDX19B, DES, DEUP1, DNAI2, DNAJC22, DSC1, DUSP10, EGR2, ELAC1, EMCN, ENTHD1, ETV7, EVI2A, EXOSC5, FADS6, FAM204A, FAM240A, FBXL22,
FGF17, FGF21, FIMP1, FREY1, FSHR, FZD1, GAB3, GALR3, GJA10, GNG13, GPAT2, GPBAR1, GPR3, GPR78, GPR85, H2BC10, H3-7, HBA2, HCRT, HES3, HMGCLL1, HTR1A, IFI35, IGIP, IHO1,
ITGAX, ITGBL1, KCND3, KCNU1, KLB, KRT80, KRTAP5-10, LDHC, LIN28B, LIN37, LOC107986837, LOC124903233, LOC124903317, LOXL4, LRRC19, LY6G6D, MAMDC4, MAP2K6, MARCHF5, MBLAC1, ME3, MED22, MGAM2, MINAR2, MINPP1,
MSX1, MT1F, MT2A, MUS81, MYL3, MYZAP, NANOS3, NEK5, NICN1, NIPSNAP1, NPAP1, NPIPA8, NPR3, NSG2, NXPE1, OLFML1, OMA1, OR14A2, OR52E4, OR52E5, OR56A3, OVOL1, OXER1, P2RY6, PARD6G,
PCDH11X, PCDHGA12, PDGFD, PEX1, PGA5, PGM2, PGM5, PLA2G15, PLA2G2D, PLG, PLGLB2, POSTN, PPEF2, PRICKLE4, PRKAB2, PRKDC, PSAPL1, PTPN20, RAB32, RAB34, RAB36, RAB8B, REG1A, RGS8, RHEX,
RIPPLY2, RLN3, RNASEH2B, RPS17, RPS21, RSKR, S100A14, S100Z, SAMD11, SCN2B, SCNN1G, SEPTIN14, SLAMF6, SLC20A1, SLC22A10, SLC25A31, SLC2A5, SLC2A7, SLC46A3, SLC9A2, SOST, SP6, SP7, SPINK9, STAB1,
STRN, SULT6B1, TBC1D10C, TCIRG1, THEMIS, TLR8, TMEM121, TMEM212, TMEM233, TMEM236, TNFRSF10D, TNFRSF14, TPPP3, TPTE, TTC1, TTLL13, UBE2L5, UFD1, ULBP3, UPK3BL1, UROC1, VEGFD, VSX2, VXN, XAGE3,
ZAN, ZAR1L, ZDHHC5, ZNF132, ZNF589, ZNF705D, ZPLD1
